Compound: deptropine
Species: Homo sapiens
Database: DSigDB
Evidence: expression signature from Connectivity Map microarrays

Down in HL60 cells (435):
ABHD17B, ABR, ACOT7, ACP1, ACTB, ADAM10, ADPRM, AGA, AIP, AK2, ANAPC5, ANKFY1, ANKHD1, ANKHD1-EIF4EBP3, ANP32A, AP1S1, AP3B1, API5, APLP2, ARF1, ARFGEF1, ARFRP1, ARL17A, ARL17B, ARPC4,
ATF2, ATG5, ATP11A, ATP13A3, ATP6V1A, ATP6V1C1, AURKB, B3GNT2, BCAT1, BHLHE40, BMAL1, BRCC3, BRF2, BRIP1, BSG, BUB1, BZW1, C6orf62, CALU, CAMKK2, CANX, CAPN7, CAPRIN1, CASP1, CASP2,
CASP8, CAT, CBFB, CBL, CCNE2, CCNG2, CCNL2, CCT2, CD164, CD300A, CD44, CD46, CDC27, CDC37, CDC40, CDC5L, CDK1, CDK11A, CDK11B, CDK13, CDK2, CDV3, CENPI, CFLAR, CHD1L,
CHM, CHP1, CHURC1-FNTB, CLIC4, CLINT1, CNOT8, COMMD10, COPA, COPS8, CPD, CR1, CREB1, CREBL2, CRKL, CRYBB2, CRYBB2P1, CSNK1A1, CSNK2A1, CTH, CUL4B, CWF19L1, CXCL8, CXCR4, CYB5B, CYBB,
CYP51A1, DAZAP2, DBT, DCTD, DCTN4, DCTN5, DCUN1D4, DDA1, DDX11, DDX19A, DDX3X, DEDD, DENND3, DHX38, DLG1, DNAJB1, DNAJB4, DTNA, EEF1D, EIF2S3, EIF5, EIF5A, ELMO2, ELP5, EML4,
ENO1, ENSA, EPB41L2, ERG28, ERLIN1, EXOC5, EXOSC2, EZR, FARSA, FBXO38, FBXW11, FCF1, FCGR2C, FH, FKBP5, FLI1, FNTB, FOXO3, FOXO3B, FRY, FUS, FUT7, G3BP1, G3BP2, GADD45B,
GART, GATD3, GDE1, GDI2, GGA2, GK, GLE1, GLUD2, GLUL, GNA13, GNAQ, GNB5, GNS, GOLGA8A, GOLGA8B, GPR132, GRK2, GSN, GTF2I, GTF3C2, GTF3C4, GUF1, HACD3, HGF, HIPK3,
HMG20B, HMGCS1, HNRNPC, HNRNPH1, HNRNPU, HOMER3, HSF2, HSP90AB1, HSPA13, HSPA4, HSPA8, HSPD1, IL13RA1, IL1RN, IL6R, ITGA4, ITPR1, KCNAB2, KCTD20, KIF22, KIF2C, KLF6, KLHL12, KLHL20, KPNA1,
LAIR1, LAMP1, LAPTM5, LDLR, LGALS8, LIMD1, LMAN1, LOC100505991, LPIN1, LRRD1, LSM4, LSS, LYST, MAP3K2, MAP3K7, MAPK1, MAPK14, MAPRE1, MARCHF6, MAT2A, MAX, MBNL1, MBTPS1, MCL1, MCM4,
MED21, MED6, MFNG, MIR3620, MIR4745, MIR612, MLLT10, MLX, MSH6, MTAP, MTMR1, MVK, NBR1, NCOA3, NDRG3, NEAT1, NEK2, NEMP1, NFYA, NIPBL, NLRP3, NMD3, NOAZFP, NOLC1, NONO,
NPC1, NRAS, NREP, NSD2, NUDT21, NUP160, NUP50, NXT2, OAZ2, OGA, P2RX4, PAFAH1B1, PDAP1, PDE3B, PDK1, PECAM1, PGK1, PGRMC1, PHTF2, PICALM, PIGC, PIK3CG, PIP5K1A, PLAU, POLDIP3,
POLR2E, POLR2J2, POLR2J3, POLR2J4, POLR3C, PPFIA1, PPIF, PPP2R1B, PPP5C, PQBP1, PRIM2, PRKAR1A, PRKD3, PRNP, PRP4K, PRPF31, PRPS1, PSAP, PSAT1, PSMC3, PTBP1, PTBP3, PTENP1, PTPN12, PTPN22,
PWARSN, R3HCC1L, RAB1A, RAB4A, RAB5A, RAB6A, RAC2, RAD51C, RANGAP1, RASSF4, RBBP4, RCAN1, RDX, RFC3, RFC5, RIOK3, RNF114, RNF14, RNF146, RNF6, RNFT1, RNGTT, RPE, RRM1, RRN3P1,
SAFB, SAP30, SC5D, SCAMP1, SCD, SCYL2, SDHC, SELENOT, SEPTIN2, SERPINB10, SIKE1, SKAP2, SKP2, SLC16A3, SLC1A4, SLC25A37, SLC25A40, SLC29A1, SLC2A5, SLC39A8, SLC43A3, SMARCA2, SMARCA4, SMC3, SMG9,
SNAP23, SNORD107, SNORD14C, SNORD14D, SNRPB, SNRPN, SNTB1, SNURF, SOS2, SPAG9, SPAST, SPHAR, SPTLC1, SQLE, SRPK1, SRPK2, SRRT, SRSF1, SRSF3, SS18, STAT1, STIP1, STX16, STX3, SYK,
SYPL1, TAB2, TAF9B, TANK, TAP2, TBC1D3P1-DHX40P1, TBC1D5, TFCP2, TFDP1, TGFBR1, TLR4, TM9SF1, TMED2, TMEM230, TMPO, TNFRSF10B, TOR1AIP1, TOX4, TPD52, TPR, TRA2A, TRAM1, TRIM25, TRRAP, TSC22D3,
TSN, TSPAN31, TUBGCP3, TWSG1, TXN2, TXNIP, UBA6, UBE2G2, UBE2N, UBE4B, UBXN4, UPK3BL1, USP34, UTP18, UTRN, VAMP3, VCAN, VDAC3, VEGFA, VPS26C, VPS37A, WASHC4, WDR1, WSB1, WTAP,
XPO7, YIPF5, YWHAE, YWHAZ, YY1, ZEB1, ZNF227, ZNF37A, ZNF780A, ZNF780B

Up in HL60 cells (34):
AGPAT1, ATF5, BRD4, CKAP4, DCTN1, DNM1, DUSP8, EVL, FAM114A1, FASN, FOSL2, GATAD2A, GOLGA3, KHSRP, LOC613037, MAP1S, NPIPB11, NPIPB3, NPIPB4, NPIPB5, PKD1P1, PKM, PTOV1, RPRD2, RUNX3,
SF3A2, SLC6A8, SMARCA4, SMARCC2, STAG3L1, TLN1, WBP2, ZFP36L2, ZNF500

Down in PC3 cells (11):
- CYP1B1 (cytochrome P450 family 1 subfamily B member 1)
- DNA2 (DNA replication helicase/nuclease 2)
- ID1 (inhibitor of DNA binding 1)
- LMNB1 (lamin B1)
- PBX1 (PBX homeobox 1)
- PIP5K1A (phosphatidylinositol-4-phosphate 5-kinase type 1 alpha)
- POLQ (DNA polymerase theta)
- PRUNE1 (prune exopolyphosphatase 1)
- SFPQ (splicing factor proline and glutamine rich)
- SIDT1 (SID1 transmembrane family member 1)
- SOX9 (SRY-box transcription factor 9)

Up in PC3 cells (68):
STC2 MET ADRB2 PDIA4 PPP1R15A CEBPB DNAJC12 TMEM50B GDF15 CTH TNFAIP3 HDAC9 DDIT3 TMEM243 GFPT1 INHBA CARS1 MANF TNIP1 GADD45B PCK2 GPRC5A SLC7A11 ICAM1 ATF3
TRIB3 SEC24D CXCL1 SOCS2 SNAPC1 CXCL8 XBP1 DDIT4 PTX3 C1orf116 IL6 NUPR1 CHAC1 DNAJC3 CLDN1 CCNG2 SEL1L CDKN1A FST UGCG AMIGO2 CXCL2 HERPUD1 DUSP5 SDF2L1
ZNF804A ASNS BIRC3 IL33R TGFB2 DNAJB9 SLC4A7 CLIC4 KLHL24 FGF2 DENND3 FICD HSPA5 HYOU1 CXCL3 PAWR GPRC5B WIPI1
